# ZFPM2 KO MOUSE GSE15078 CREEDSID GENE 179 DOWN

Organism: Mus musculus (genes given as human orthologs)
Source: ChEA3 benchmark signatures
Content: genes that go down after a single transcription factor is knocked out, knocked down or overexpressed (GEO study)

Genes (106):
ACSM5, ADAMTS20, AMACR, ANG, ANO10, ANO9, AQP4, ARG1, ATP6V0A4, BOLA1, CACNA1S, CCKAR, CCR3, CDH7, CDK2, CELF6, CFTR, CHRM4, CPQ, CRIPTO, DCC, DDX4, DEFA4, DENND1C, DGKG,
DLX1, DMP1, ELDR, FAM47C, FGF17, FREM1, GALNT3, GFI1, GIPC3, GPR179, GUCY2EP, H1-9P, H2BW2, HHIPL2, HOXC10, HOXD9, HSH2D, IL18R1, IL1RAPL2, IL9R, IQCF3, KCND2, KRTAP19-3, KRTAP3-2, LEFTY2,
LIN7A, LRRC31, LRRC34, MOG, MPTX1, MSLN, MYF5, MYOZ3, NEK11, NEK5, NEUROD6, NGEF, NPAS1, OTX2, P2RY10, PABIR3, PAPLN, PATE4, PCDHB14, PDCL2, PDE4D, PGLYRP2, PHEX, PKHD1, PLAG1,
PLCXD1, PNMA2, PRPH2, QRFPR, RCVRN, RPS16, RSPO4, RXFP1, SCN4B, SH2D1A, SLC15A5, SMC1B, SNTG1, SOWAHA, SOX1, SOX30, SOX8, SP8, SPMIP9, SPRR1B, STOML3, SULT1B1, TACR3, TMEM232, TMIE,
TRIM14, TRPC4AP, TYW2, UAP1L1, VNN1, VWA3B
